# BRD-K45399554_CAM-9-027 BRD-K45399554_HT29_6.0_h_10.0_um

Organism: Homo sapiens
Source: Harmonizome dataset LINCS L1000 CMAP Signatures of Differentially Expressed Genes for Small Molecules
Set type: small molecule perturbation
Association: gene-small molecule associations by differential expression of gene following small molecule perturbation
Measurement: gene expression by L1000 assay

Increased expression (42):
- 1060P11.3
- ACSL3 (acyl-CoA synthetase long chain family member 3)
- CDK2AP2 (cyclin dependent kinase 2 associated protein 2)
- CDKN1A (cyclin dependent kinase inhibitor 1A)
- CDKN1B (cyclin dependent kinase inhibitor 1B)
- COL15A1 (collagen type XV alpha 1 chain)
- CRISPLD2 (cysteine rich secretory protein LCCL domain containing 2)
- CYP51A1 (cytochrome P450 family 51 subfamily A member 1)
- DDIT3 (DNA damage inducible transcript 3)
- DDIT4 (DNA damage inducible transcript 4)
- DHCR24 (24-dehydrocholesterol reductase)
- DHCR7 (7-dehydrocholesterol reductase)
- DLK1 (delta like non-canonical Notch ligand 1)
- DNAJB9 (DnaJ heat shock protein family (Hsp40) member B9)
- EBP (EBP cholestenol delta-isomerase)
- ELOVL5 (ELOVL fatty acid elongase 5)
- FADS1 (fatty acid desaturase 1)
- FADS2 (fatty acid desaturase 2)
- FASN (fatty acid synthase)
- GLRX (glutaredoxin)
- H1-0 (H1.0 linker histone)
- HERPUD1 (homocysteine inducible ER protein with ubiquitin like domain 1)
- HMGCR (3-hydroxy-3-methylglutaryl-CoA reductase)
- HMGCS1 (3-hydroxy-3-methylglutaryl-CoA synthase 1)
- HSPA5 (heat shock protein family A (Hsp70) member 5)
- HSPA8 (heat shock protein family A (Hsp70) member 8)
- IDI1 (isopentenyl-diphosphate delta isomerase 1)
- INSIG1 (insulin induced gene 1)
- LDLR (low density lipoprotein receptor)
- LSS (lanosterol synthase)
- ME1 (malic enzyme 1)
- MKNK2 (MAPK interacting serine/threonine kinase 2)
- MSMO1 (methylsterol monooxygenase 1)
- NUPR1 (nuclear protein 1, transcriptional regulator)
- SC5D (sterol-C5-desaturase)
- SCD (stearoyl-CoA desaturase)
- SCRG1 (stimulator of chondrogenesis 1)
- SQLE (squalene epoxidase)
- TMEM41B (transmembrane protein 41B)
- TPD52 (tumor protein D52)
- TSC22D3 (TSC22 domain family member 3)
- XBP1 (X-box binding protein 1)

Decreased expression (6):
TFPI2, CD8A, ID1, OLFM1, PAWR, CCN1
